Set: CPC003 VCAP 24H-cyclopenthiazide-10.0
Species: Homo sapiens
Database: Enrichr library LINCS L1000 Chem Pert
Set type: genes differentially expressed after treatment with a drug or compound
Resource: https://clue.io/

Up-regulated or higher (81):
ABCB6 ABCC6 ABCC8 ADAM22 ADRA1A AGO2 ALG8 ASB4 ATN1 ATP6V1C1 ATRAID BCAR3 CACYBP CAD CCDC144A CCKBR CD4 CDC16 CDC42EP1 CHRNA2 COL4A3 COMMD8 COPZ2 CYP39A1 DBI
DBP DICER1 ELAC2 EPS8L1 ERG28 EZR FGFR3 FOXC2 GIT2 GNB1 GRB7 GTF2H2B HDGFL3 HGD HOMER2 HUS1 IGHM IL16 IL6ST ITGB1BP1 KCNK5 KDM4A KERA LDLRAP1 LMO4
MDN1 MMP2 NOS3 NPPB NRG1 NRIP3 NRXN2 NUDT9 OAT OR2J3 OSBPL7 PATJ PPP6R1 PRPF18 PTMA PTPN21 RELB SPICE1 STK38 STUM SYT11 TAFAZZIN TAPBPL TAX1BP1 THY1
TJAP1 TM9SF1 TNFRSF11B TRPM3 UGDH XK

Down-regulated or lower (71):
- APOC4 (apolipoprotein C4)
- ATG3 (autophagy related 3)
- ZSCAN2 (zinc finger and SCAN domain containing 2)
- FNDC3A (fibronectin type III domain containing 3A)
- FZD1 (frizzled class receptor 1)
- MTMR8 (myotubularin related protein 8)
- CACNA1I (calcium voltage-gated channel subunit alpha1 I)
- DPYD (dihydropyrimidine dehydrogenase)
- CPSF1 (cleavage and polyadenylation specific factor 1)
- CACNB1 (calcium voltage-gated channel auxiliary subunit beta 1)
- ELAVL4 (ELAV like RNA binding protein 4)
- LOX (lysyl oxidase)
- RAE1 (ribonucleic acid export 1)
- PVRIG (PVR related immunoglobulin domain containing)
- ZNF91 (zinc finger protein 91)
- KDM3A (lysine demethylase 3A)
- DHRS2 (dehydrogenase/reductase 2)
- SOX11 (SRY-box transcription factor 11)
- ENPP1 (ectonucleotide pyrophosphatase/phosphodiesterase 1)
- HLTF (helicase like transcription factor)
- ARHGAP26 (Rho GTPase activating protein 26)
- PYGL (glycogen phosphorylase L)
- CD40 (CD40 molecule)
- ARHGAP35 (Rho GTPase activating protein 35)
- IGFBP1 (insulin like growth factor binding protein 1)
- PSMC6 (proteasome 26S subunit, ATPase 6)
- TCOF1 (treacle ribosome biogenesis factor 1)
- CDC14B (cell division cycle 14B)
- MAST2 (microtubule associated serine/threonine kinase 2)
- AKR1C1 (aldo-keto reductase family 1 member C1)
- GNAI2 (G protein subunit alpha i2)
- GOLGB1 (golgin B1)
- CLINT1 (clathrin interactor 1)
- GFAP (glial fibrillary acidic protein)
- SLC26A1 (solute carrier family 26 member 1)
- PRB1 (proline rich protein BstNI subfamily 1)
- KIFBP (kinesin family binding protein)
- AFF1 (ALF transcription elongation factor 1)
- IFNGR1 (interferon gamma receptor 1)
- ATP6V0A2 (ATPase H+ transporting V0 subunit a2)
- SMC3 (structural maintenance of chromosomes 3)
- OPRM1 (opioid receptor mu 1)
- CCHCR1 (coiled-coil alpha-helical rod protein 1)
- BCL2L10 (BCL2 like 10)
- CDH2 (cadherin 2)
- DAPK1 (death associated protein kinase 1)
- WNT6 (Wnt family member 6)
- TMT1A (thiol methyltransferase 1A)
- HLF (HLF transcription factor, PAR bZIP family member)
- ZSCAN5A (zinc finger and SCAN domain containing 5A)
- TMEM230 (transmembrane protein 230)
- B4GALT7 (beta-1,4-galactosyltransferase 7)
- LAMB4 (laminin subunit beta 4)
- GALR3 (galanin receptor 3)
- EHMT1 (euchromatic histone lysine methyltransferase 1)
- HHEX (hematopoietically expressed homeobox)
- CD47 (CD47 molecule)
- CAPRIN2 (caprin family member 2)
- LOXL3 (lysyl oxidase like 3)
- RREB1 (ras responsive element binding protein 1)
- BEX4 (brain expressed X-linked 4)
- BAHD1 (bromo adjacent homology domain containing 1)
- ZSWIM1 (zinc finger SWIM-type containing 1)
- MMP1 (matrix metallopeptidase 1)
- HLA-DRA (major histocompatibility complex, class II, DR alpha)
- ABCF3 (ATP binding cassette subfamily F member 3)
- ADAP2 (ArfGAP with dual PH domains 2)
- CCL5 (C-C motif chemokine ligand 5)
- ZSCAN18 (zinc finger and SCAN domain containing 18)
- NOS2 (nitric oxide synthase 2)
- GZMK (granzyme K)
